Organism: Mus musculus
Source: Enrichr library SysMyo Muscle Gene Sets
Set type: genes differentially expressed in disease samples or models against controls
Resource: http://sys-myo.rhcloud.com/

Down-regulated or lower (163):
Mlxipl, Arel1, Tcta, Pik3ip1, Ndufs1, Ivd, Coq5, Pmpca, Rab12, Tnnt1, Hdac11, Gm11716, Ric8b, Dlst, Anapc16, Tcap, Egflam, Pithd1, Jarid2, Hnrnph3, Upf3b, Mrps25, Dhodh, Ky, Igfbp3,
Zfp46, Taf1a, Fblim1, A430046D13Rik, Adk, Bckdha, Jun, Rhd, Kcnip2, Cmc4, Foxred1, Agtr1a, Klhdc1, Idh2, Slc25a34, Enho, Snai3, Arhgap9, Tmod4, Decr1, Fbp2, Gcdh, Nudt16l1, Hnrnpa2b1, Plaat3,
Dgat2, Rab24, Impa2, Thrsp, Acad8, Sh2d4a, Scube2, Nherf4, Tnfaip8, Hadha, Pdk1, Smim5, Adhfe1, Prpf19, Gpr155, Plcd3, Usp54, Art1, Rbm20, Saraf, Gadd45a, Plet1os, Pxmp2, Ldaf1, Ehhadh,
Abat, Aldh2, Ano10, Dglucy, Acadvl, Acadsb, Gypc, A530016L24Rik, Acss1, Art3, Echdc3, Eif4e, Pah, Cs, Ift81, Eci1, Cpeb3, Gnb3, Slc25a13, Asb5, Pnisr, Ulk1, Mrpl9, Cep128, Pfkfb1,
Slc9a2, Paqr9, Acot1, Firre, Sdha, Pank4, Hmcn1, Acsl1, P3h4, Mat2a, Atp8a1, Frem2, Ushbp1, Mapk1ip1, Cryba4, Lgi1, Phyh, Mylk4, Kyat3, Meig1, Plxnb1, Pccb, Srpk3, B330016D10Rik, Lamb3,
Gstm7, Tsc22d1, Dhrs4, Aplp2, Slc44a2, Rnf207, F3, Dnajc28, Plaat1, Prkab2, LTO1, Hadh, Rpusd4, Lmo2, Cep43, Dnai1, Intu, Ddo, Acat1, Rfwd3, Eepd1, Bhlhb9, Ca8, Acta1, Fah,
Abhd1, Entpd5, Wif1, Dbt, Hes6, Hrc, Ldhd, Doc2g, Aldob, Bex1, Vwa8, Dmac2l, Actr3b

Gene set: MGS780 Murine age13wk heart beta1 Arg389 transgenic v WT GSE11887
Study: GSE11887
